# ZNF777

Organism: Homo sapiens
Source: CM4AI KOLF21J CRISPRi Gene Perturbation Atlas, Harmonizome

Up-regulated genes (254):
MEOX2, CD68, SDR39U1, DUSP23, COX17, DLL1, CLMP, SH3PXD2A, HNRNPA3, SMIM35, ZNF66, ZC2HC1B, CXCR6, MR1, GPRC6A, FGD2, AK2, PRR18, CFAP46, OR52E5, SLC25A5, UTS2, SVOP, COL20A1, BDKRB2,
ZG16B, DCUN1D3, ASL, BEND7, OR2A25, TENT2, HS6ST1, TDRD10, MYO1E, DMP1, GOLGA8A, BHMT, RS1, MUC13, FOXA2, MS4A15, RAX, LYVE1, MLN, CBLN2, CTXN2, GNG13, AMTN, CALHM3, TNFRSF6B,
KRTAP5-6, CLDND1, PPEF2, CCDC196, TMEM41B, CATSPERH, PDZRN4, PPBP, CCDC42, NPIPA3, CCNA2, GP1BB, CCDC71L, HNRNPH1, SPACA5, PRND, URAD, GCNT3, TMEM178A, SPC24, MEFV, SHE, DOK2, NUDT18, ASAH2,
ZNF705D, PRDM7, BEND2, FBXL6, GASK1B, CEP70, PRR20G, TAGAP, NR5A1, AP1S1, IGFBP7, S100A1, CETP, LAMP5, HP, MYH13, CTAGE15, CD8B, H2BK1, IYD, CIMIP5, DAPP1, MYO7B, TCAF2, ZPLD1,
OR52H1, JMJD6, ASCL2, SHISA3, RTP3, CCN3, SPATA31F3, PNPLA7, BLOC1S2, VWCE, MPDU1, LEP, PPP1R14D, VCP, APOE, COX8C, ASGR2, PIK3C2G, IFIT5, KCNA1, ZNF501, UNC93A, BTNL9, SH2D4B, DNLZ,
FPGT, EXOC3L1, CALML6, MYOCOS, OR7C1, OASL, ABHD16A, SLCO1B3, SLC45A2, WDR81, SLC17A8, ANKRD34A, ARL13A, RNASE7, AGTR1, DCT, FCN3, TTC33, HESX1, GPT, PDCD1, PTP4A1, MMUT, FGFBP1, AKAP8,
BIRC3, MSANTD1, FGFR2, FAM25G, CCDC198, GPR4, SLC22A11, ACE2, TEX19, FIMP1, ZGLP1, ZAP70, GADD45B, REL, C6, FAM220A, MSX2, USO1, MCM4, GYPA, CHRM1, POTEJ, SERPINA3, ZAN, MMP12,
NEK11, BOP1, TGM3, COX7B2, SUMO4, DECR1, PDCD1LG2, CIMIP7, UCP3, OR14A16, EPHA6, GOLGA8T, SPMIP7, TSPAN19, ESCO2, PRSS33, OSGIN1, VAX2, ZACN, HTATIP2, PSMA6, RFPL2, FSIP1, CPB2, OR3A3,
PCGF3, TRADD, ZNF132, INSRR, IPO11, GALP, PARP16, FGF17, CCN5, MESP2, ASTN1, GSTT4, WWTR1, BPIFB1, KRTAP13-4, TMEM158, TBCEL, LIPH, SYNCRIP, DLK2, ETV7, NXPE2, SMIM42, TBC1D3I, CD160,
ZNF763, IQCF1, DRICH1, VMO1, PARP4, H4C11, CLRN1, JPH2, PODNL1, CLTA, INTS13, TPRX1, SLC25A31, UGT1A7, SLC22A8, CST7, UNC45B, STEAP4, CD300A, TRPV5, BBX, TSPAN1, LOXL4, TFE3, PRRX1,
DSC1, C11orf91, RUSC1, MAGEA9B
